Organism: Homo sapiens
Source: Enrichr library Disease Perturbations from GEO
Set type: genes differentially expressed in disease samples or models against controls
Resource: http://www.ncbi.nlm.nih.gov/geo/

Up-regulated or higher (359):
ABCC4, ABLIM3, ACRBP, ACSBG1, ACSL1, ADAMTSL4, ADGRE3, ADM, AFAP1L2, AKAP19, ALOX12, ANXA3, AOPEP, APCDD1, APOBEC3B, AQP9, ARHGEF40, ASAP2, ASGR2, ASH1L-AS1, ATP2B1-AS1, BCL2A1, BCL6, BEGAIN, BEND2,
BEST1, BEX3, BHLHE40, C19orf33, C5AR1, CA2, CABP5, CAHM, CCDC9B, CD151, CD163, CDKN1A, CDO1, CETP, CFAP161, CLEC1B, CLU, CMTM2, CMTM5, CNTNAP2, CNTNAP3, CPA3, CR1, CR1L, CRYBB2,
CSF3R, CSRNP1, CXCL16, CXCL8, CXCR1, CXCR2, CYP27A1, CYP4F3, CYSTM1, DAPK2, DDX3X, DGAT2, DGKH, DSP, DUSP1, DUSP4, DYSF, E2F1, EFNA5, EGF, EGR1, ELOVL7, ENDOD1, ENKD1, ENKUR,
EREG, ERV3-2, F13A1, F2RL1, F5, FAM20A, FAM81B, FANK1, FAXDC2, FCGR2B, FCGR2C, FCGR3A, FCGR3B, FFAR2, FGF13, FNBP1L, FOS, FOSB, FPR1, FPR2, G0S2, GAB2, GABARAPL1, GADD45A, GADD45B,
GAS2L1, GATA2, GCOM1, GFI1B, GGTA1P, GK, GK3, GLA, GLUL, GNG11, GP1BA, GPR27, GRAP2, GRB14, GUCY1A1, GUCY1B1, H1-0, H1-2, H2AC14, H2AC18, H2AC19, H2AC8, H2BC12L, H2BC21, H2BC4,
H2BC6, H2BC9, HBQ1, HCAR3, HDC, HERC5, HEY1, HGD, HOMER2, HP, HPGD, HPR, HSD17B3, HSD3B7, HSPA6, HTRA1, ID1, IFIT3, IL1R1, IL1R2, IL4, ITGA2B, ITGB3, JUN, JUNB,
KCNJ15, KLF4, KLHDC8B, KMT2E-AS1, KRT23, LAMP3, LGALS2, LGALSL, LHFPL6, LIAT1, LILRA3, LILRA6, LILRB3, LIN7A, LINC00853, LINC00865, LINC00877, LINC00886, LINC01088, LINC01410, LOC100130938, LOC100288617, LOC100288675, LOC100288781, LOC100289090,
LOC100289251, LOC100505729, LOC100505956, LOC100506318, LOC100506922, LOC100506979, LOC101928865, LOC113230, LOC283278, LOC285628, LOC285819, LOC286087, LOC613266, LOC728613, LPAR4, LSMEM1, LTBP1, LY6G6F, MAGI2-AS3, MAP3K7CL, MARCHF2, MBNL1-AS1, MBOAT2, ME1, MGAM,
MGLL, MILR1, MIR22HG, MLH3, MME, MMP1, MMP9, MMRN1, MPP1, MPZ, MS4A4A, MXD1, MYCT1, MYL4, MYL9, MYO15B, MYOM2, NAMPT, NAP1L5, NAT8B, NBPF3, NCF4, NFIL3, NFKBIA, NFKBIZ,
NINJ2, NME4, NR4A2, NR4A3, NRG1, NRGN, NRN1, OLFML2B, OR52K3P, OR7D2, OSCAR, OSM, P2RY12, PAN3-AS1, PBX1, PCP2, PDLIM1, PDZK1IP1, PEAR1, PF4, PF4V1, PGRMC1, PI3, PIK3IP1-DT, PKIG,
PLBD1, PLBD2, PLCD4, PLOD2, PPBP, PPFIA4, PPP1R15A, PRKAR2B, PROK2, PROS1, PRTFDC1, PSMA8, PTGS1, PTGS2, PYGL, RAB13, RAB31, RAB34, RAB6B, RAP1GAP2, RAP2C, RARA-AS1, RBM24, RBPMS2, RHEX,
RHOBTB1, RNF150, RNF217, RNF24, ROGDI, RPRM, RRAGD, S100A12, SCGB1C1, SEC14L5, SELP, SEMA3G, SERPINB2, SH3BGRL2, SLC24A3, SLC25A20, SLC2A14, SLC2A3, SLC7A5P2, SLC7A9, SMIM10L2B, SMIM3, SNORA21, SNORA72, SOCS3,
SOD2, SPARC, SPMIP5, SRSF6, ST6GALNAC2, STEAP4, SUCNR1, SULF2, SULT1A2, SYTL4, TDRP, TFPI, TGFB1I1, TM6SF1, TMCC3, TMEM158, TMEM200A, TMEM40, TMEM71, TNFAIP6, TNFRSF10C, TNFSF4, TOLLIP-DT, TP53INP2, TPST1,
TRBV27, TREM1, TREML1, TRIM51, TSHB, TSIX, TSPAN33, TSPYL5, TTC7B, TUBB1, TUBB6, TUBBP5, TWIST1, UTS2, VEGFC, VEPH1, VMP1, VNN1, VNN2, VNN3P, VSTM1, VWDE, WASF1, WASF3, WDR11-DT,
XIST, XK, ZFP36, ZMAT4, ZMYND12, ZNF185, ZNF22-AS1, ZNF415, ZSWIM9

Down-regulated or lower (241):
ANKRD20A9P, MAD1L1, FDPSP2, DTHD1, LOC100505608, NDN, COL5A2, HOXA1, LOC101927648, CMTM8, CCDC121, LOC101928767, FGD6, LOC100132057, RPS4Y1, DCXR, LSG1, MGC24103, CRISP3, CHCHD10, NANOG, HLA-DRB5, COL5A3, LOC100510495, HERC2P3,
ZFY-AS1, BCORP1, EIF5A2, LOC100506235, EFCAB7, LOC101928893, LRRK1, SPTSSB, EPB42, MAFIP, AKR1C3, NPCDR1, FLJ38773, APOBEC3A, OLIG1, ZNF702P, DDX3Y, NKG7, CLEC4C, FLJ31958, LOC100506100, NANP, ANK3, LRRN1, VANGL1,
CXCR6, RUNDC3B, RASSF1, GZMB, SIGLEC17P, NTPCR, LOC729296, CCDC163, PDGFD, LINC00260, PDZD4, ZBTB25, CX3CR1, CAMP, TTTY10, LOC400099, NECTIN3, PEX12, SOX8, STARD5, LOC100507376, SHCBP1, LINC00996, CD160, NMT2,
ARL17B, FOLR3, GTSF1, PLA2G4A, GNE, MYO6, LTF, PPP2R3C, PTPRM, NR1D2, COA7, RAVER2, NDUFB2-AS1, SFXN2, TTTY15, LOC100506245, VENTX, ADAM1A, C1orf174, PLAAT3, ZNF268, KANSL1, ZNF850, SYCP2L, PROM1,
MPV17L, CUL2, RAPH1, EVA1C, ZBTB6, C9ORF38, ZSWIM3, FREM3, NKIRAS1, COG2, TDRD12, S100P, ZNF57, BMPR1A, LOC644450, ANKRD20A11P, TAFA1, USP9Y, SHISA2, ELOVL4, LOC642846, HSD17B7P2, UTF1, PZP, PYGM,
NUDT6, SPRY2, ZNF426, TYMS, SNORD8, STBD1, CEP55, LOC100996286, SCGB3A1, ZNF813, ZNF100, FGFBP2, LOC100509703, LOC494150, LINC00685, RPA4, ZNF557, LMBRD1, LOC100506848, LDHC, SMIM17, ZNF780A, MSANTD4, PYHIN1, SUN3,
LOC100134445, CCDC144BP, SLAMF7, ZFP37, CUX2, DEFA4, PTGDS, LGR6, UTY, LYG2, LOC100506777, ICAM4, GNLY, ZKSCAN2, FLJ44896, LILRA4, BATF3, ZNF600, LOC100131541, LOC100128868, ADRB2, TNFRSF17, LINC01963, DOLK, SMIM24,
DDX11L2, ALDH8A1, LOC100506856, SHPK, CES1, LRRC69, SPRED1, MICA, KLRF1, LOC100505656, ANKDD1A, CXCR3, PRL, TXLNGY, HSF5, CTBP1-AS, CENPE, ASAP1-IT1, KIF4A, ASTE1, PRSS23, KDM5D, HLA-DPB1, LOC283922, HCP5,
LOC100289550, TBX21, CCL4, SLC25A43, IGLV4-60, ALDH1A1, SPON2, ZNF683, PRRG1, LINC01260, LOC100506395, GPBAR1, ENPP4, EIF1AY, TEKT4P2, PDXDC2P, ZNF14, A2M-AS1, LOC100507100, PPP2R2D, LOC100128737, MIR181A2HG, LOC389834, PPARGC1A, KIF11,
CATR1, FAM224B, CCL8, PVRIG, PEX6, LOC100506360, KLRC1, HCG4, DAPK1-IT1, LOC90784, LOC284009, CTSW, C1QA, SNAPC1, ASB9, HBD

Gene list: non-systemic juvenile idiopathic arthritis (sJIA) (subgroup-RF+ polyarthritis) DOID-848 human GSE21521 sample 579
Study: GSE21521
